Set: AF-73-ON54_0.01uM
Species: Homo sapiens
Database: Harmonizome dataset NIBR DRUG-seq U2OS MoA Box Gene Expression Profiles
Description: Dose=0.01uM, Benazepril, Angiotensin-I Converting Enzyme (ACE) Inhibitors targeting ACE (Novartis, 5362124)
Link: https://pubchem.ncbi.nlm.nih.gov/compound/5362124
Set type: drug perturbation
Association: gene-drug perturbation associations by differential expression of gene following drug perturbation
Measurement: gene expression by RNA-seq

Increased expression (26):
RPLP2, COX7C, RPS21, RPL23, RPS29, RPL35, TMSB10, FAU, ANXA2, RPS15A, RPL19, LGALS1, RPL27A, UQCR10, C19orf33, COX6A1, UBB, TMEM256, COX5B, BOLA2B, MRPL51, NDUFB9, MRPL14, APRT, MYL6,
RPL34

Decreased expression (2):
- AHNAK2 (AHNAK nucleoprotein 2)
- CD82 (CD82 molecule)
